# LJP005 SKBR3 3H-NVP-AUY922-10

Organism: Homo sapiens
Source: Enrichr library LINCS L1000 Chem Pert
Set type: genes differentially expressed after treatment with a drug or compound
Resource: https://clue.io/

Up-regulated or higher (53):
- ADRB2 (adrenoceptor beta 2)
- APOC1 (apolipoprotein C1)
- APOE (apolipoprotein E)
- BAALC (BAALC binder of MAP3K1 and KLF4)
- BAG3 (BAG cochaperone 3)
- BMP6 (bone morphogenetic protein 6)
- C6orf62 (chromosome 6 open reading frame 62)
- CLDN10 (claudin 10)
- CLU (clusterin)
- CXCL3 (C-X-C motif chemokine ligand 3)
- CXCL5 (C-X-C motif chemokine ligand 5)
- DDIT4 (DNA damage inducible transcript 4)
- DDX3Y (DEAD-box helicase 3 Y-linked)
- DMD (dystrophin)
- DNAJB1 (DnaJ heat shock protein family (Hsp40) member B1)
- DNAJB9 (DnaJ heat shock protein family (Hsp40) member B9)
- DNAJC6 (DnaJ heat shock protein family (Hsp40) member C6)
- EAF2 (ELL associated factor 2)
- EIF1AY (eukaryotic translation initiation factor 1A Y-linked)
- FBXO11 (F-box protein 11)
- GFOD1 (Gfo/Idh/MocA-like oxidoreductase domain containing 1)
- HERPUD1 (homocysteine inducible ER protein with ubiquitin like domain 1)
- HSP90B1 (heat shock protein 90 beta family member 1)
- HSPA1A (heat shock protein family A (Hsp70) member 1A)
- HSPA4L (heat shock protein family A (Hsp70) member 4 like)
- HSPA6 (heat shock protein family A (Hsp70) member 6)
- HSPA8 (heat shock protein family A (Hsp70) member 8)
- HSPH1 (heat shock protein family H (Hsp110) member 1)
- IL15 (interleukin 15)
- KDM5D (lysine demethylase 5D)
- KLF4 (KLF transcription factor 4)
- LOC100506935
- MAGT1 (magnesium transporter 1)
- MSLN (mesothelin)
- MYO5C (myosin VC)
- NEBL (nebulette)
- NEDD9 (neural precursor cell expressed, developmentally down-regulated 9)
- NLGN4X (neuroligin 4 X-linked)
- NPTX2 (neuronal pentraxin 2)
- NRCAM (neuronal cell adhesion molecule)
- OPN3 (opsin 3)
- PGK1 (phosphoglycerate kinase 1)
- PMAIP1 (phorbol-12-myristate-13-acetate-induced protein 1)
- RPL38 (ribosomal protein L38)
- RPS4Y1 (ribosomal protein S4 Y-linked 1)
- SATB1 (SATB homeobox 1)
- SEC22B (SEC22 homolog B, vesicle trafficking protein)
- SLPI (secretory leukocyte peptidase inhibitor)
- SYBU (syntabulin)
- TGM2 (transglutaminase 2)
- TSPAN13 (tetraspanin 13)
- TXN (thioredoxin)
- ZNF185 (zinc finger protein 185 with LIM domain)

Down-regulated or lower (61):
- ACTB (actin beta)
- AREG (amphiregulin)
- ATP2B4 (ATPase plasma membrane Ca2+ transporting 4)
- ATP5F1E (ATP synthase F1 subunit epsilon)
- CALM1 (calmodulin 1)
- CD24 (CD24 molecule)
- CD36 (CD36 molecule (CD36 blood group))
- CD81 (CD81 molecule)
- COL3A1 (collagen type III alpha 1 chain)
- CREB1 (cAMP responsive element binding protein 1)
- CTSH (cathepsin H)
- CXCL10 (C-X-C motif chemokine ligand 10)
- CXCL14 (C-X-C motif chemokine ligand 14)
- CXCL9 (C-X-C motif chemokine ligand 9)
- ECM1 (extracellular matrix protein 1)
- EFS (embryonal Fyn-associated substrate)
- ELOVL1 (ELOVL fatty acid elongase 1)
- F13A1 (coagulation factor XIII A chain)
- FABP5 (fatty acid binding protein 5)
- FN1 (fibronectin 1)
- GDF15 (growth differentiation factor 15)
- GNAS (GNAS complex locus)
- GNG10 (G protein subunit gamma 10)
- GSN (gelsolin)
- GUCY1A1 (guanylate cyclase 1 soluble subunit alpha 1)
- GUSBP3 (GUSB pseudogene 3)
- HES1 (hes family bHLH transcription factor 1)
- ID2 (inhibitor of DNA binding 2)
- IER3 (immediate early response 3)
- IFI44L (interferon induced protein 44 like)
- IFI6 (interferon alpha inducible protein 6)
- IFITM3 (interferon induced transmembrane protein 3)
- IGFBP7 (insulin like growth factor binding protein 7)
- JADE2 (jade family PHD finger 2)
- LMNB1 (lamin B1)
- LRRFIP1 (LRR binding FLII interacting protein 1)
- LXN (latexin)
- LY6E (lymphocyte antigen 6 family member E)
- MTARC1 (mitochondrial amidoxime reducing component 1)
- NT5E (5'-nucleotidase ecto)
- PHACTR2 (phosphatase and actin regulator 2)
- PIN1 (peptidylprolyl cis/trans isomerase, NIMA-interacting 1)
- PLAAT3 (phospholipase A and acyltransferase 3)
- POSTN (periostin)
- PPP1R1A (protein phosphatase 1 regulatory inhibitor subunit 1A)
- PRDX2 (peroxiredoxin 2)
- PRRC2C (proline rich coiled-coil 2C)
- PSMA7 (proteasome 20S subunit alpha 7)
- RAB25 (RAB25, member RAS oncogene family)
- RBM34 (RNA binding motif protein 34)
- RGS16 (regulator of G protein signaling 16)
- SLIRP (SRA stem-loop interacting RNA binding protein)
- STAT1 (signal transducer and activator of transcription 1)
- TAGLN2 (transgelin 2)
- TGFB1 (transforming growth factor beta 1)
- UBE2S (ubiquitin conjugating enzyme E2 S)
- VCAN (versican)
- XIST (X inactive specific transcript)
- ZFP36L1 (ZFP36 like 1 zinc finger CCCH-type)
- ZFP36L2 (ZFP36 like 2 zinc finger CCCH-type)
- ZNF43 (zinc finger protein 43)
